# Genes Down-Regulated In Friedreich Ataxia iPSCs Expression Vs MR90C2P28 Cell Line GSE22651

Organism: Mus musculus
Source: Enrichr library HDSigDB Mouse 2021
Set type: gene signatures collected for Huntington's disease research
Resource: https://www.hdinhd.org/

Genes (1783):
Sirpa, Mrps12, Cdc42ep1, Slc4a10, Dohh, Arl5b, Pdpn, Kiz, Psme4, Ak4, Zc3h15, Txlna, Ss18, Nsrp1, Vps8, Tmed2, Rsf1, Dnajc27, Srsf10, Fancd2, Zscan25, Ubac2, Paip1, Fras1, Ciita,
Pigm, Kif1b, Slc2a6, Sulf2, Gna13, Vcan, Vti1b, Ube4b, Senp8, Syt7, Bdnf, Tnfsf14, Lrrc59, Nom1, Chuk, Crispld1, Psmd10, Hax1, Aqr, Carmil1, Bex3, Pdcd10, Galr2, Atxn10, Dnajb6,
Ahr, Tceal9, Usp12, Blvrb, Parpbp, Dbndd1, Ptpn5, Diaph2, Dppa2, Capn7, Eif2s1, R3hdm1, Csrp1, Lman1, Nmi, Kcnc2, Gprc5b, Osbpl3, Kcnq3, Mrpl32, Mx2, Tmod3, Lpcat1, Tafa4, Rbbp7,
Nap1l3, Mtmr14, Ascc3, Smim12, Eaf1, Arhgap22, Rftn1, Brpf3, Txnrd2, Aftph, Kbtbd8, Jdp2, Abcc5, Mkks, Hdac4, Sohlh2, Katnal2, Slc4a5, Ercc6l2, Scnn1g, Gpbp1, Mob1a, Rilpl1, Fus, Satl1,
Chchd2l2, Pclaf, Pcna, Fam120a, Dock2, Zgpat, Polr1f, Lefty1, Sh3yl1, Gnptab, Gcnt2, Phf14, Dnajb12, Ctns, Ednrb, Ralgapa1, Cdh24, Ercc6l, Abhd17b, Rbm34, Mars2, Nsmf, Asns, Itgb1bp1, Thumpd3,
Klhl2, Dpy19l4, Txndc9, Cdk5r1, Chaf1a, Cnot11, Tsen34, Rbpms2, Pcdhb7, Pcdha3, Eif2ak4, Snx14, Myoc, Memo1, Rpl37rt, Cars2, Yif1a, Ncbp1, Borcs7, Ccnh, Tbl1xr1, Pptc7, Sbds, Ino80, Tubb2b,
Fbxo28, Slbp, Epb41l4b, Net1, Cirsr, Ubxn8, Arpc5, Lrrc41, Leo1, Nmnat3, Dna2, Pxdn, Sack1f, Yaf2, Wdr38, Dedd, Tsen2, Sdc1, Map7d3, Ckap2, Cd46, Cers2, Eri1, Mrm2, Cdk13,
Osgin2, Zbtb3, Ung, Ephx4, Nipa2, Etnk1, Xpo4, Pmaip1, Srp9, Haus8, Cat, Map3k7, Orc5, Ube2j2, Magix, Map4k5, Cd83, Hey2, Ephx3, E2f8, Klf15, Gabrg2, Hesx1, Arhgap21, Pi4ka,
Ndufv3, Tnrc6a, Nnt, Gopc, Mb21d2, Fam53c, Nsun2, Ran, Tm6sf1, Gabbr1, Nsd1, Dimt1, Ccnt2, Zdhhc6, Birc6, Adgrb1, Sri, Ppp1r15b, Usp10, Esco2, Caprin1, Manbal, Tgs1, Foxp1, Scg3,
Dek, Tcf7l2, Dgkd, Itgb5, Nans, Med21, Trappc13, Fktn, Msantd2, Dhx15, Tada2a, Prdx1, Cul1, Dock11, Naa16, Dnajc9, Abcf2, Pcdhb13, Psip1, Scgb3a2, Mak16, Parn, Hltf, Sdc2, Mrpl27,
Ccp110, Tubg1, Rnf4, Zzef1, Atg4c, Shld2, Fkbp4, Ddx20, Parp6, Rbm3, Nfe2l3, Usp32, Agl, Hmgn2, Csnk1a1, Tom1, Nop58, Riox1, Ndufaf4, Rbm14, Pitrm1, Rif1, Chp1, Slc7a5, Ate1,
Srpk1, Mtch2, Pcf11, Naa50, Marveld3, Psap, Slc7a3, Phospho2, L1td1, Adra2a, Gstm2, Dynap, Cfap52, Pcdhb3, Prom2, Snap23, Timp4, Lrpap1, Serp1, Thumpd1, Hk2, Nacc2, Hilpda, Lasp1, Wnt16,
Neo1, Golt1b, Uri1, Coprs, Lypd6, Rpsa, Gal3st4, Utp23, Slc35a3, Kcna1, Ica1l, Tceal5, Mrps16, Ky, Vps37a, Baz2a, Zbtb2, Tmem41b, Timm8b, Ring1, Rrm2, Rab21, Calr, Akap7, Wbp11,
Taf9, Cit, Bccip, Tnc, Fbh1, Dhrs13, Cnot8, Sipa1l1, Rtn3, Gnb1l, Ccdc91, Bcl11b, Slc26a1, Mars1, Eif3c, Shoc2, Btn2a2, Vsnl1, Cd2ap, Brix1, Rbbp8, Mrpl47, Rbm10, Adi1, Dexi,
Pah, Slc9a6, Vps36, Pgap2, Lrif1, Fgf2, Smpdl3b, Tspan33, Trir, Ppp5c, Mlkl, Gatb, Pdap1, Ccdc90b, Psma4, Ccdc47, St6gal1, Sec24a, Tnfrsf13c, Lctl, Pspc1, Asphd1, Ecpas, Pcdhb18, Btbd7,
Sec24b, Mpc1, Ythdc1, Tmc5, Acyp1, Ankrd40, Naaa, Zdhhc16, Adh5, Ppia, Lrat, Qtrt2, Taf7, Fahd2a, Zbp1, Sumo1, Srsf3, Tex11, Wdr89, Ccz1, Rnf38, Gcc1, Atm, Itpa, Dnaaf2,
Wdr3, Lin7c, Mtx2, Nudt10, Preb, Psen1, Gon7, Myo10, Cripto, Arpc4, Phf23, Ptprz1, Hnrnph3, Lrr1, Cbll1, Lhx4, Trpc4ap, Tspan2, Atp6v1c1, Morf4l1, Olfm2, Nipa1, Prkci, Cbarp, Naa35,
Bmp7, Bri3bp, Cenpn, Mettl14, Cfdp1, Kcns3, Erlin1, Treh, Zdhhc22, Pdha1, Vamp4, Atg14, Csnk1g1, Rbm25, Aggf1, Stk16, Dapp1, Timm23, Ankrd10, Topbp1, Cep128, Tmem50a, Akap1, Tubg2, Mettl21a,
Trpm4, Kif1a, Srsf11, Vps35l, Fam174a, Hspb8, Celf1, Luc7l3, Depdc1b, Bcl11a, Phf5a, Lyrm7, Tnrc6b, Cisd2, Isca1, Mybbp1a, Zdhhc13, Ikbip, Slc25a44, Tbc1d16, Lancl2, Cog5, Srsf2, Ak6, Rmdn3,
Ptp4a2, Nucleolin, Marchf5, Dbr1, Gtf3c2, Snw1, Prss8, Adam10, Wdr44, Myh14, Tuba4a, Arhgap12, Pdcd5, Nudt15, Nat1, Ska3, Rtn4ip1, Ndufb10, Cops9, Usp7, Ccn2, Pink1, Bex6, Plxna4, Nup107,
Nfkbib, Mycbp, Erbb3, Hspa4, Psph, Sfpq, Srsf1, Rpusd4, Lypla1, Rbpj, Vcp, Naa25, Srpk2, Sacm1l, Nagk, Tmem98, Sppl3, Fanci, Lgals8, Akap13, Pbk, Gnai3, Cadps2, Gcn1, Kifbp,
Gpalpp1, Speg, Ddx3y, Qdpr, Tmeff1, Ptpn12, Ilk, Eogt, Igf2bp1, Commd5, Rtca, Dscc1, Gabrb3, Pabpc1, Cfap157, Cdh26, Wdcp, Usp46, Tmem156, Phax, Grb14, Fam111a, Ptk7, B4galt6, Ubiad1,
Trub2, Ccdc43, Pbp2, Dpp8, Dcaf13, Trim24, Slx4, Tube1, Oxtr, Lrrfip2, Clic4, Pim2, Zscan29, Mfn2, Mreg, Eci1, Rsl24d1, Atp8b2, Lypd5, Sltm, Aptx, Bag4, Otud6b, Pkn1, Wars2,
Lman1l, Hoxd13, Ublcp1, Mob1b, Uckl1, Taf4b, Mid1ip1, Rrn3, Amz2, Mtf2, Tead3, Anapc15-ps, Rab35, Tnfrsf8, Eed, Pik3r4, Nae1, Stmn1, Pwp2, Gtpbp4, Smim7, Nck2, Cpeb2, Dnajc10, Zzz3,
Nmt1, P2rx3, Cbs, Map2k3, Plcg1, Snu13, Tbce, Abhd8, Ccdc69, Tbccd1, Sar1a, Emc10, Cept1, Faim, Dnah5, Eri3, Gtf2h2, Exosc9, Zic3, Pigw, Ppp2ca, Polr3b, Nlrp12, Nus1, Plp1,
Zhx2, Fgr, Dazl, Vcpkmt, Tacstd2, Pdia3, Wdr11, Gtpbp10, Dclre1b, C2cd5, Mfap2, Capn10, Ifnlr1, Smc3, Tmem150a, Vash2, Thoc2l, Ptbp1, Rabgap1l, Resf1, Ice2, Sp4, Cacul1, Glb1l3, Jph1,
Rev1, Drd1, Prmt6, Arl4a, Cltc, Brd2, Hdac11, Actr8, Rpn2, Arsb, Brwd1, Gtf2a2, Ncr1, Nucks1, Kif14, Aplp2, Epb41, Ipo8, Prex2, Cacybp, Iqcc, Dhrs3, Fastkd5, Tubd1, Fut1,
Ccdc186, Rbm12, Cyp26c1, Pate2, Perp, Slc25a14, Cpm, Ufm1, Klhdc2, Crim1, Rcan3, Cobl, Colec11, Btbd1, Cct4, Cdr2, Wdr20, Traf4, Qrich1, Ywhag, Stag1, Taf1c, Nt5c2, Mrpl19, Rbbp4,
Tspyl1, Hspd1, Hnrnph2, Mrps7, Zc2hc1c, Ncaph, Zxdc, Pon3, Pdha2, Bub1b, Dppa4, Relch, Gng10, Pigk, Ppp2r3a, Zfyve27, Ptgfrn, Tma16, Rbm33, Txndc15, Dnai4, Cachd1, Rpl13, Gtf2h1, Jakmip2,
Taf1d, Ing3, Aen, Tyw2, Tada1, Slc1a5, Mrpl3, Katnbl1, Pno1, Fchsd2, Nol6, Hjv, Ier3ip1, Timm22, Dcaf6, Eml4, Zfp42, Prmt9, Cxcl5, Sncaip, Cand1, Son, Sap30l, Cpne1, Mpped2,
Paxbp1, Acot8, Psmd11, Ranbp9, Tmem68, Rnf213, Ppm1b, Eif5, Slc38a9, Rbm45, Llph, Pard6a, Ankfy1, Pcdha11, Chst2, Hmgb1, Paip2, Msto1, Mrpl16, Cd200, Pias2, Herc6, Rsbn1l, Haus6, Hdhd2,
Acsl1, Dtd2, Prkcz, Zbtb44, Cbr1, Lrrc40, Osgep, Set, Tm9sf3, Snrk, Lhb, Ltv1, Hebp2, Zc3hav1, Fahd1, Atmin, Gas7, Sptlc1, Rfc4, Lrp8, Ppp1r16a, Gclc, S100pbp, Bmp4, Nr5a2,
Alg13, Mir17hg, Dact1, Dusp22, Krt40, Ulk2, Prpsap2, Pole3, Cd55, Egln3, Tmem161b, Cinp, Acaa2, Psmc5, Tjp1, Ammecr1, Glyr1, Dcun1d4, Bms1, Kbtbd7, Aebp2, Mafa, Cct7, Gcdh, Gle1,
Rpia, Ccnb1, Kbtbd6, Hat1, Rnf114, Tpm3, Tra2b, Dmac2l, Lrrtm4, Afmid, Fyttd1, Plekhf2, Matn2, Trappc6b, Rps26, Gstm5, Ugp2, Efr3a, Gtpbp6, Bop1, Socs7, Plpp2, Mtr, Slc25a31, Tial1,
Gykl1, Hdgfl3, Atg3, Tmem165, Abhd12b, Zdhhc23, Dnai2, Rnf141, Hsp90aa1, Med1, Gpbp1l1, Tmed1, Ak2, Trim36, Enpp1, Srsf6, Kpna2, Ptch1, Nup50, Mrpl30, Tbcel, Gjb4, Cables1, Siah3, Rprml,
Aste1, Plekha5, Zc3h8, Ppp1r13b, Mideas, Cldn9, Ubap2, Slc25a17, Zwint, Cdan1, Cenpu, Agpat5, Pick1, Syap1, Kdm2b, Slc72a1, Telo2, Ikbkb, Eif3a, Bsn, Ptprf, Dnmt3b, Nop56, Mcl1, Elovl6,
Aph1a, Syt3, Shq1, Mettl1, Kyat3, Tspan4, Mrpl50, Ggct, Gpatch4, Ddx19a, Bub3, Vcf1, Sgcb, Crybg1, Uba6, Cdk6, Gmppb, Cd164, Gnl2, Ube2d3, Actl6a, Appl1, Iqcb1, Usp25, Trappc10,
Utp18, Rrp36, Usp1, Nrn1l, Nifk, Mrs2, Zranb2, Atp6v0a4, Armc1, Lysmd4, Cnot1, Emc6, Gpkow, Daam1, Uqcrb, Ip6k1, Skil, Pgbd1, Nptn, Klhdc4, Cxcl12, Scrib, Inhbe, Prdm4, Mthfd2,
Lpin2, Dcun1d3, Trdn, Sult1a1, Mrpl17, Sephs2, Cytl1, Ube4a, Plpp3, Zwilch, Tubb2a, Pars2, Riox2, Cop1, Zfr, Magea6, Seh1l, Nomo1, Sh3gl1, Blmh, Pcdhb19, Tnfsf11, Tia1, Clock, Derl2,
Slc39a14, Eif1ad, Aldh5a1, Trdmt1, A4gnt, Dicer1, Pdp2, Dut, Slc38a6, Reep5, Mtmr10, Slc38a4, Ppp4r2, Arid4a, Ints7, Klf10, Znhit3, Tmem70, Atf1, Cideb, Aldh6a1, Kcnq2, Cemip2, Pprc1, Rfx3,
Hcfc1, Hnrnpll, Chst9, Taf6l, Asah1, Phf3, Nol8, Selenop, Alg9, Etaa1, Mal2, Rmi2, Lsm5, Tsen15, Vwde, Smad5, Smad2, Txnl1, Dnaja3, Gtpbp8, Shank2, Mtmr4, Brca1, Sgtb, Slc22a2,
Sass6, Hrk, Rabepk, Mad2l1bp, Dhfr, Mfn1, Vma12, Spats2l, Ammecr1l, Coasy, Cyrib, Pms1, Ptpn2, Jade1, Nup35, Epb41l2, Jazf1, Arid2, Stk26, Mtrf1l, Hhex, Gcsh, Glt8d1, Tmem106c, Mast2,
Ccdc66, Lysmd2, Prkaa1, Pde6d, Septin7, Rnf167, Lin28b, Ppat, Iqgap1, Sry, Tatdn1, Ttc27, Prim1, Plxnd1, Mfap3, Mrpl1, Cuta, Skp2, Slf1, Slc25a48, Psmb1, Tmx2, Elof1, Snora62, Dnmt1,
Spdl1, Slc35g3, Chn2, Ano7, Dnajc17, Tsn, Tmbim4, Uap1, Strap, Wdr83os, Apoo, Tmem223, Dnm1l, Ssr3, Asb1, Cdk7, Stk33, Casp6, Fdps, Ppm1d, Pes1, Dnajc2, Asb7, Timcc, Riok1,
Acta1, Edf1, Clspn, Becn1, Plcb3, Rbm4, Glrx2, Dclre1a, Dld, Tcea2, Uba2, Atp2c1, Rnpc3, Pnrc2, Ctnnb1, Spns1, Cryge, Psmb10, Bcor, P4ha1, Vat1l, Pbrm1, Msmo1, Zswim1, Ilf3,
Wdr18, Mtrf1, Gnaz, Tmtc3, Tfdp1, Glud1, Gnpnat1, F11r, Dkk3, Uba52, Ppp1r21, Ap1g1, Pkib, Ube2h, Id4, Nudt9, Tti2, Pop4, Ralbp1, Dnal1, Lemd3, Pld4, Rock1, Hccs, Utp20,
Cdc42se1, Taco1, Maff, Casp3, Far1, Bloc1s4, Sox15, Terf1, Lrrc25, Haus2, Strn3, Dazap1, Zfp1, Nsun6, Hnrnpdl, Dyrk1a, Trmt6, Snrpd2, Ryk, Strip1, Ybx1, Dst, Synj1, Mageh1, Rfc1,
Rbm26, Lsm6, Snapin, Thbs2, Nlk, Selenot, Fam98a, Eif2b5, Chp2, Tcerg1, Rmp64, Mest, Acbd7, Trim23, Cpsf6, Sigirr, Nudcd1, Plch1, Usp44, Lrrc14, Lyar, Slc4a8, Ktn1, Mlh1, Slc25a28,
Yrdc, Heatr5a, Exo1, Ankrd34b, Pdcl3, Smu1, Sntb1, Mir22hg, Coq3, Sumo2, Yy1, Pard6b, Pgam5, Dchs1, Csmd2, Pbdc1, Crem, Tpp2, Lad1, Slc25a19, Slc68a1, Rsu1, Slc38a1, Arhgap11a, Pcsk9,
Ddx19b, Ets1, Mybpc2, Ppp3ca, Ahctf1, Emc9, Cd63, Rpl7, Radil, Bckdhb, Mcts1, Actr5, Aff1, Pla2g12a, Ppp1r12a, Mapk3, Mat2a, Slc13a3, Ctla4, Cdc16, Wtap, Zbtb11, Ube3a, Nufip1, Arrb1,
Rpl13a, Mettl17, Ext2, Rab24, Fbxo21, Rxrb, Apool, Lmnb1, Hnrnpc, Snn, Kcnmb2, Cog3, Tsc1, Rbm4b, Vps50, Ormdl1, Uso1, Vps13a, Lama5, Usp9y, Gnai1, Eif4e2, Polg2, Slc33a1, Gon4l,
Mrpl55, Uba5, Gpx8, Slmap, Paf1, Echdc1, Diaph3, Exoc8, Klhdc3, Zkscan7, Gjc1, Ppbp, Eif1ax, Arfgef3, Lefty2, Dedd2, Ints9, Hspa9, Cenpe, Snurf, Chpt1, Mcm8, Ddx6, Tceal3, Psrc1,
Gtpbp3, Cyb5r1, Zfand6, Igsf1, Acaca, H2bc15, Mrpl42, Slc43a1, Cmtm7, Ddx27, Med9, Gpr19, U2af1, Nfatc2ip, Pdf, Hectd2, Rnf126, Usp8, Cux2, Chka, Entr1, Ddx3x, Nip7, Sorbs1, Col9a1,
Cops2, Tnfsf15, Ctsl, Map3k21, Lrrc8d, Srrt, Camkv, Gne, Arfgef1, Syncrip, Nrk, Bid, Ewsr1, Lactb, Fbxo38, Myo1b, Hook3, Abcb10, Tipin, Smim8, Cct3, Ube2g2, Orc6, Rfc5, Mllt10,
Sec11c, Inpp5j, Ccdc88a, Usp28, Fkbp11, Cd68, Exosc10, Srf, Minpp1, Tcp1, Amph, Cbl, Ddx52, Sgk3, Sp3, Tprkb, Tbc1d31, Nudcd2, Anxa3, Fbxl5, Tle1, Srek1, Chac2, Wapl, Ube3b,
Trip13, Utp15, Acad8, Eps15, Mmp24, C2cd2, Uspl1, Rad21, Aldh1l2, Etf1, Sh2d3c, Mettl18, Magohb, Urb2, Ranbp2, Ano6, Snip1, Nkap, Bmp2k, Cttn, Rad51, Prkd3, Septin2, Ap5m1, Arpp19,
Mapk1, Izumo2, Pcbp4, Nfx1, Eef1b2, Nme2, Mdk, Hnrnph1, Papola, Gkap1, Eif4e, Napepld, Dido1, Cep85, Chml, Gid4, Foxo4, Lamp2, Arl5a, Cpt1a, Gfm1, Spag5, Cox7a1, Fkbp3, Pcdha2,
Zw10, Wsb2, Atf5, Zbed3, Il10, Tox3, Atp5pb, Ndufaf3, Rrs1, Il15, Adnp, Ythdf3, Fam72a, Sart3, Anxa11, Ube2l6, Coa7, Rps27a, Daglb, Mlph, Mpst, Trappc11, Sumo3, Epgn, Snf8,
Cul4a, Fastkd1, Alyreffm7, Gfer, Exosc3, Slc25a10, Dph6, Slc7a1, Lactb2, Dph2, Hmgn3, Ttf2, Foxn2, Slc44a4, Mnat1, Zdhhc2, Htr7, Prep, Larp4, Dhx37, Aldh1b1, Actr3, Pak1ip1, Atp11c, Nutf2,
Itga6, Tomm34, Sdhd, Csf2ra, Acvr1, Strn, Golga4, Coa5, Hpdl, Hacd4, Gtf2h3, Mipep, Bola2, Gas5, Adgrg2, Ibtk, Ptpru, Exoc2, Emc2, Ikbkg, Aass, Slc27a3, Slc1a3, Nop2, Stpg1,
Tfdp2, Prss55, Crcp, Dpep3, Fam24b, Atf4, Tmem185b, Polr2j, Cenph, Setd4, Lmtk2, Arhgef16, Flvcr1, Rab2a, Ric8b, Nars2, Ap1b1, Setdb2, Wnk3, Rpl5, Cacna2d3, Kif1c, Mphosph6, Atp6v0e2, Cdc7,
Dtl, Ctu1, Odr4, Zfp28, Srcap, Cldn14, Rnf138rt1, Cbx4, Tox4, Ogfod3, Eid3, Ctrl, Pgrmc1, Med23, Tomm5, Sugp2, Csde1, Snx27, Ctr9, Brca2, Arf6, Dmtf1, Dctn4, Cysltr2, Lrrc34,
Epcam, Pus7, Tceal8, B2m, Smc4, Irf2bpl, Nln, Acot10, Mrpl13, Rbbp9, Cers4, Cycs, Nanog, Rabgef1, Jmjd1c, Ice1, Xpot, Dpagt1, Pcgf6, Ubr5, Washc4, Tmem67, Dars2, Cab39l, Mrpl38,
Ift57, Fam131b, Akap12, Ints13, Rab1a, Senp6, Cand2, Ttc32, Sec61a1, Pparg, Ndufa8, Timm10b, Mtfr2, Hikeshi, Uba3, Smco4, Med8, Atp13a1, Eif4g2, Cldn3, Esco1, Nup210, Zbtb8os, Gsr, Oma1,
Ppp1cc, Cyb561, Tbc1d4, Ncbp2, Mphosph10, Tdp2, Hspb1, Slc35d3, Ints1, Zdhhc5, Thap1, Atp1b1, Slc12a9, Pafah1b1, Dmxl1, Nasp, Glrx5, Ccdc18, Dr1, Slc25a11, Tjp2, Chst13, Mlc1, Chchd7, Tmub2,
Ank3, Pcdhb16, Tpcn2, Rab5a, Nodal, U2af2, Letm1, Mcmbp, Fbxw5, Cpap, Mthfd1, Naa30, Ift122, Ctsf, Ap1ar, Ltn1, Pdzd4, Rhoc, Mis18a, Dmap1, Rnaseh2b, Ddx28, Slc3a2, Rnf44, Fbrsl1,
Tpd52l2, Chd6, Prps1l1, Ddias, Aire, Hells, Atp6v0b, Mad2l1, Herpud1, Musk, Papolb, Paxip1, Oxct1, Ppp2r2b, Tubb4b, Chchd4, Jpt1, Psma3, Mrps18a, Fbxo5, Gcsam, Wdr4, Nefh, Asap3, Matr3,
Aktip, Slc41a3, Ensa, Lamb1, Rgmb, Fabp5, Arhgap42, Pknox1, Fbxo11, Aldh3a2, Cstf2t, Prps2, Rdh11, Sec14l5, Gramd1a, Vhl, Snrnp35, Naa15, Nuf2, Edrf1, Msh2, Ldhb, Atoh1, Hnrnpd, Slc8b1,
Frg1, Eef1akmt2, Tmem89, Arl8b, Mitf, Rgn, Cnot7, Aldh4a1, Pphln1, Rbm46, Zfand2a, Ptbp2, Psmc3, Larp1b, Azin1, Med7, Syt15, Mall, Gstm7, Bcas2, Prkx, Svopl, Sik3, Cul3, Nop16,
Med29, Stom, Sp110, Hmgxb3, Fancb, Pnpt1, Kif21a, Slc25a3, Gripap1, Nudc, Atp2b1, Acox1, Nt5dc1, Hmgcr, Nxt2, Adar, Rangrf, Shcbp1, Ccnc, Actrt3, Sall3, Ddx46, Rhot1, Tomm40, Slc30a5,
Bach2, Ndufc2, Stag2, Fbxl12, Mettl23, Fgfr1op2, Anp32a, Tob2, Septin10, Mia2, Dnaja4, Uvrag, Polr3f, Rabggtb, Gins3, Luzp1, Abce1, Slain1, Adra2b, Med22, Prkdc, Twf1, Bclaf1, B3gnt3, F2rl1,
Usp9x, Kcnk4, Zfp3, Chaf1b, Fnbp1l, Smarca5, Rfx1, Nup54

Study: GSE22651
